Organism: Homo sapiens
Source: Enrichr library LINCS L1000 Chem Pert Consensus Sigs
Set type: genes differentially expressed after treatment with a drug or compound
Resource: https://maayanlab.cloud/sigcom-lincs/#/Download

Up-regulated or higher (243):
A2M, ACP5, ADAMTS1, ADIRF, AGA, AGPAT1, ALDH1A2, ALOX15B, AMMECR1, APLP2, APOD, AQP1, AQP3, AR, ARG2, ARMCX1, ARMCX2, ARMCX3, ARMCX5, ARMCX6, ATF3, BBOX1, BEX3, C1GALT1C1, C3,
CCN1, CCNB1IP1, CD200, CD34, CD40, CDH1, CDS1, CFB, CLEC3B, CLGN, CLIC2, CLTC, CLU, COBLL1, COL15A1, COL1A2, COL4A5, COX7A1, CPE, CPM, CRYM, CSNK1E, CSRP1, CST6, CX3CL1,
CXADR, CXCL14, CYB5A, CYB5R2, DCLK1, DEFB1, DEGS1, DEPP1, DIO2, DLK1, DNALI1, DUSP2, ECHDC3, EFHC2, EMX2, EPHX3, ERGIC3, ESR1, FABP3, FAM13A, FGF13, FOLR1, FRZB, FSTL1, GABARAPL1,
GABRP, GALNT11, GATA3, GDF15, GJB1, GMPR, GNAS, GOLPH3, GREB1, GSTT1, GTPBP8, HDAC9, HERC6, HLA-B, HLA-C, HLA-F, HOPX, HPN, ICAM1, IDO1, IFI27, IFIT1, IFIT3, IFITM1, IFITM3,
IGFBP2, IL6R, INSM1, ISLR, ITM2A, KCNJ2, KCNS3, KLHL21, KLK3, KRT1, KRT14, KRT15, KRT17, KRT2, KRT23, KRT5, KRT7, LAMC1, LAMP2, LAPTM4B, LDOC1, LGR5, LIMCH1, LITAF, LMO2,
LONP2, LRIF1, LRIG1, LSM5, LSP1, LYPD3, MANSC1, MCAM, MECOM, MICU2, MLF1, MMP9, MT1E, MT1F, MUC16, MYLIP, NANOG, NBEA, NCALD, NFIB, NKX3-1, NME5, NR4A1, NXT2, OGDH,
OXA1L, PARP2, PCK1, PDE2A, PDGFRL, PDLIM3, PDLIM4, PERP, PHF20, PIP, PLEKHA1, PMM2, POU5F1B, PPL, PPM1H, PPP2R3A, PROM1, PSMB8, PTK2, PTN, PYROXD1, QDPR, QPCT, RAI2, RANBP6,
RBM3, RBPJ, RBPMS, RELN, RETREG1, RMI1, RNASE1, RNF167, RNF5, RPA3, RRM1, RSAD2, RTN1, SASH1, SCGB1A1, SCGB1D2, SCGB2A1, SCML1, SDC2, SELENBP1, SEMA4A, SETBP1, SFRP1, SGK1, SLC34A2,
SLC44A4, SLC47A1, SLC75A1, SLCO3A1, SLCO4C1, SLPI, SMARCA1, SORBS2, SOX17, SPAG16, SPART, SPON2, SPRY1, SRD5A1, ST6GALNAC5, STAG2, TACSTD2, TAGLN2, TAP1, TCEAL9, TEX10, TFPI, TFPI2, THAP10, THNSL2,
TMEM14B, TMSB15A, TNFSF10, TOX3, TPPP3, TSPAN6, TSPYL5, TUBA4A, TXN, TXNDC9, TYRP1, UBE3C, UQCRC2, VAV3, VIM, VWA5A, WFDC2, XPO7

Down-regulated or lower (243):
ABCC3, ABHD3, ABHD4, ADA, ADAM28, AEBP1, AGR2, AHNAK, ALDH5A1, ANXA10, ANXA2, APBA2, ARHGEF18, ARL14, ASNS, ATP10B, AZU1, BIK, BLM, BLNK, BOP1, C1QA, C1QB, C3AR1, C5AR1,
C7, CA2, CAD, CASP2, CBS, CCDC88A, CCR7, CD14, CD163, CD19, CD1D, CD36, CD53, CD69, CDC20, CDC25B, CDC42SE1, CDH11, CDH17, CDK9, CDV3, CEACAM6, CEPT1, CFD, CHD1,
CHI3L1, CHPT1, CHST15, CLC, CLIC3, CLIP2, COL11A1, COL5A1, COL5A2, COL8A1, CORO1A, CPA3, CPB1, CPD, CPT1A, CRISPLD2, CSF1R, CST1, CTNND2, CTSE, CTSG, CTSZ, CX3CR1, CXCL3, CYTIP,
CYTL1, DNMT1, DOCK2, DSC2, EDEM1, EIF5, ELANE, ELAVL1, EMP1, EMP3, EPHA3, EPHB2, EPS8L3, EPYC, EREG, ETHE1, F13A1, FABP5, FADS3, FCGBP, FCGR2A, FDX1, FDXR, FERMT1, FEZ1,
FGG, FKBP11, FOSL1, FPR1, FRS2, GALNT10, GASK1B, GFAP, GMDS, GMFG, GNA13, GPA33, GPM6A, GPR183, GPX2, HACD1, HBB, HBD, HCLS1, HDDC2, HIP1R, HK2, HMGCS2, HMOX1, HOXA1,
HOXA5, HSD17B2, ID1, ID3, IGFBP4, IL10RA, IL27RA, ITGB4, ITGB7, ITPK1, KCNJ16, KRT20, LAMB1, LAPTM5, LEF1, LGALS4, LMO3, MDM2, MRPS16, MSR1, MTCL1, MUC5B, MYO15B, MYRF, NACC2,
NAMPT, NBPF10, NCF4, NEBL, NGRN, NOSIP, NRCAM, NUDT3, ODC1, P2RX4, PAK1, PC, PCDH9, PDXK, PEG10, PHLDA1, PIK3CA, PLA2G15, PLAC8, PLEK2, PLIN2, PLS1, PMP2, PNMA2, POSTN,
POU2AF1, PRKCA, PRSS3, RBP1, RCAN1, RCBTB2, RGCC, RGS1, RHBDF2, RHOBTB3, RRP1B, RUBCNL, S100A10, S100A8, S100A9, S100B, S100P, SAMSN1, SAP30, SCARB2, SCG2, SCRG1, SELL, SERPINE2, SGCE,
SLC16A1, SLC26A2, SLC2A5, SLC35D1, SLC35F2, SLC7A6, SORL1, SPINK1, SPOCK2, SPTBN1, SQOR, SRPRB, SRPX, STK17B, STON1, SULF1, SUPV3L1, TCFL5, TERF2, TFF1, TFF2, TFRC, TGFB1, TGFBR2, THBS1,
TLR1, TLR4, TM4SF4, TNIK, TPD52L1, TPK1, TYMP, UBE3B, UBR5, VCAN, VIL1, VIPR1, VSIG4, VWF, WTAP, XPNPEP1, ZFP36L2, ZMAT3

Gene set: SA-1922959
